Gene set: metrifonate-1839
Species: Homo sapiens
Database: Harmonizome dataset CMAP Signatures of Differentially Expressed Genes for Small Molecules
Set type: small molecule perturbation
Association: gene-small molecule associations by differential expression of gene following small molecule perturbation
Measurement: gene expression by microarray

Increased expression (100):
AAMDC ABCF2 ACADS ACTN2 ADAP1 APLP2 APOE APOL2 ARG1 ARHGEF10 ARHGEF10L ATF6B ATP8B2 BCKDHB BGN BMAL1 CD300C CDK10 CDR2L CFAP410 CNPPD1 CNTLN CSF2RA DHODH DOK1
DOK5 DUSP1 E2F5 ENC1 GABRB2 GPSM3 HEMK2 HINFP HK2 ICAM2 ID3 IFNAR2 IQCK ITGAX JAG2 KIAA0753 KMT2A LPAR1 LRRK1 LSS MAGOH2P MIIP MINK1 MPZL1 NCKIPSD
NEB NIPAL2 NUFIP1 PBXIP1 PCCA PDLIM7 PHF20L1 PPDPF PPIA PPP4R3B PRMT2 PSD4 RBKS REC8 REEP1 RGS10 RHOBTB2 RPP25 RUNX1 SBNO2 SCLY SEMA4C SERINC5 SH3BP1 SHOX2
SIDT2 SIGLEC7 SLC20A2 SMYD2 SPR SPRY4 STAM2 SUGP1 TBC1D9 TCF7L2 TGFB1 TMEM134 TMEM70 TMEM80 TPD52 TUBA4B TUBB2A UNC93B1 USP27X VEGFA VPS33A WDTC1 WIPI2 ZNF426 ZNF467

Decreased expression (99):
- PROSER1 (proline and serine rich 1)
- LOC202181
- RNF121 (ring finger protein 121)
- QTRT1 (queuine tRNA-ribosyltransferase catalytic subunit 1)
- ACYP2 (acylphosphatase 2)
- MBTPS1 (membrane bound transcription factor peptidase, site 1)
- CEP72 (centrosomal protein 72)
- DNAJC1 (DnaJ heat shock protein family (Hsp40) member C1)
- RNF122 (ring finger protein 122)
- CCDC88C (coiled-coil and HOOK domain protein 88C)
- ZDHHC11 (zDHHC palmitoyltransferase 11)
- ITGA2 (integrin subunit alpha 2)
- USP19 (ubiquitin specific peptidase 19)
- TIMM50 (translocase of inner mitochondrial membrane 50)
- CIAO3 (cytosolic iron-sulfur assembly component 3)
- RIC8B (RIC8 guanine nucleotide exchange factor B)
- SLC27A5 (solute carrier family 27 member 5)
- PIK3R5 (phosphoinositide-3-kinase regulatory subunit 5)
- H2BC10 (H2B clustered histone 10)
- SELENOW (selenoprotein W)
- NLRX1 (NLR family member X1)
- TRIM16 (tripartite motif containing 16)
- CEP97 (centrosomal protein 97)
- TEC (tec protein tyrosine kinase)
- C8orf44 (chromosome 8 putative open reading frame 44)
- AHCTF1 (AT-hook containing transcription factor 1)
- C12orf43 (chromosome 12 open reading frame 43)
- SHPK (sedoheptulokinase)
- TAF15 (TATA-box binding protein associated factor 15)
- KIF13B (kinesin family member 13B)
- TRAF1 (TNF receptor associated factor 1)
- SECISBP2 (SECIS binding protein 2)
- ZNF701 (zinc finger protein 701)
- TMEM242 (transmembrane protein 242)
- ZNF665 (zinc finger protein 665)
- RAB17 (RAB17, member RAS oncogene family)
- PCSK7 (proprotein convertase subtilisin/kexin type 7)
- ASB13 (ankyrin repeat and SOCS box containing 13)
- FBRS (fibrosin)
- ABHD18 (abhydrolase domain containing 18)
- ZBED8 (zinc finger BED-type containing 8)
- MBD5 (methyl-CpG binding domain protein 5)
- YJU2 (YJU2 splicing factor homolog)
- CALCOCO1 (calcium binding and coiled-coil domain 1)
- PHC2 (polyhomeotic homolog 2)
- PARG (poly(ADP-ribose) glycohydrolase)
- CHST2 (carbohydrate sulfotransferase 2)
- CD82 (CD82 molecule)
- LMO2 (LIM domain only 2)
- MOCS3 (molybdenum cofactor synthesis 3)
- SKA1 (spindle and kinetochore associated complex subunit 1)
- TMEM183A (transmembrane protein 183A)
- MGC12488
- XPO4 (exportin 4)
- NKRF (NFKB repressing factor)
- MON1B (MON1 vesicular trafficking associated B)
- ZNF592 (zinc finger protein 592)
- RABL6 (RAB, member RAS oncogene family like 6)
- TXLNG (taxilin gamma)
- NUDT2 (nudix hydrolase 2)
- CX3CR1 (C-X3-C motif chemokine receptor 1)
- DSE (dermatan sulfate epimerase)
- ZNF197 (zinc finger protein 197)
- ZNF10 (zinc finger protein 10)
- ERCC6L (ERCC excision repair 6 like DNA helicase)
- XAB2 (XPA binding protein 2)
- PAK1IP1 (PAK1 interacting protein 1)
- CHMP1A (charged multivesicular body protein 1A)
- ACVR2B (activin A receptor type 2B)
- MPDU1 (mannose-P-dolichol utilization defect 1)
- BAHCC1 (BAH domain and coiled-coil containing 1)
- CENPB (centromere protein B)
- SERPINE2 (serpin family E member 2)
- RSF1 (remodeling and spacing factor 1)
- ASTE1 (asteroid structure-specific endonuclease 1)
- MCRS1 (microspherule protein 1)
- ETAA1 (ETAA1 activator of ATR kinase)
- PCYT2 (phosphate cytidylyltransferase 2, ethanolamine)
- CBX4 (chromobox 4)
- RPS6KA4 (ribosomal protein S6 kinase A4)
- LYPLA2P1 (LYPLA2 pseudogene 1)
- ATAD5 (ATPase family AAA domain containing 5)
- OAS3 (2'-5'-oligoadenylate synthetase 3)
- FAAP24 (FA core complex associated protein 24)
- YJU2B (YJU2 splicing factor homolog B)
- THOP1 (thimet oligopeptidase 1)
- C3 (complement C3)
- HP (haptoglobin)
- SLC2A9 (solute carrier family 2 member 9)
- GTF2I (general transcription factor IIi)
- SIRT6 (sirtuin 6)
- RHBDF1 (rhomboid 5 homolog 1)
- BRD9 (bromodomain containing 9)
- UEVLD (UEV and lactate/malate dehyrogenase domains)
- NT5M (5',3'-nucleotidase, mitochondrial)
- GPR63 (G protein-coupled receptor 63)
- TAB1 (TGF-beta activated kinase 1 (MAP3K7) binding protein 1)
- MICA (MHC class I polypeptide-related sequence A)
- MTMR6 (myotubularin related protein 6)
